Set: CRCGN015_MCF10A.TP53.M_24H:A24
Species: Homo sapiens
Database: Harmonizome dataset Carcinogenome Chemical Perturbation Carcinogenicity Signatures
Description: (4-chloro-2-methylphenoxy)acetic acid 11.84 um perturbation at 24 h in MCF10A.TP53.M (Carcinogenome)
Set type: small molecule perturbation
Association: gene-small molecule perturbation associations by differential expression of gene following small molecule perturbation
Measurement: gene expression by L1000 assay

Increased expression (76):
CXCR4, ADGRE5, ABCC5, GNAI1, CHEK1, STAP2, CNRIP1, AGR2, HBA1, DNA2, SPTAN1, PARPBP, IL13RA1, CENPT, PLA2G12A, ERBIN, UNC5B, SACM1L, ITGBL1, LOC128031832, PIEZO1, SLC35A1, APOLD1, SKA1, CETN3,
C1R, S100A4, FBXL12, CCNE2, CLDN1, EVL, SLC20A2, RAI14, DUSP11, LOC102724428, HKDC1, ITPRID2, INSIG2, DENND2D, PCK2, SAC3D1, LRFN4, IGF2, RRP12, DSCC1, PRELID3B, MMS19, RELN, VPS39, PRPSAP1,
PVRIG, MKNK1, KMT5A, DPM3, LPGAT1, KCTD9, WIPI1, XAB2, H2AC19, CREG1, NPLOC4, MICALL2, NR4A2, AOPEP, PTP4A2, RAG1, RNPEPL1, KLF5, DVL1, CADM1, CEBPD, MEP1A, ARHGAP11A, TOB1, COMP,
OLFML1

Decreased expression (94):
- COG7 (component of oligomeric golgi complex 7)
- CAB39 (calcium binding protein 39)
- PARP2 (poly(ADP-ribose) polymerase 2)
- BAG3 (BAG cochaperone 3)
- CDC20 (cell division cycle 20)
- ITFG1 (integrin alpha FG-GAP repeat containing 1)
- ATP11B (ATPase phospholipid transporting 11B (putative))
- TXNDC9 (thioredoxin domain containing 9)
- SNCA (synuclein alpha)
- MRPL17 (mitochondrial ribosomal protein L17)
- ATP6V1D (ATPase H+ transporting V1 subunit D)
- PPP4C (protein phosphatase 4 catalytic subunit)
- GRWD1 (glutamate rich WD repeat containing 1)
- NLRP4 (NLR family pyrin domain containing 4)
- LCMT1 (leucine carboxyl methyltransferase 1)
- ACTG2 (actin gamma 2, smooth muscle)
- NPIPA6 (nuclear pore complex interacting protein family, member A6)
- GTF2H3 (general transcription factor IIH subunit 3)
- BPHL (biphenyl hydrolase like)
- OARD1 (O-acyl-ADP-ribose deacylase 1)
- METTL17 (methyltransferase like 17)
- INPP5F (inositol polyphosphate-5-phosphatase F)
- PPME1 (protein phosphatase methylesterase 1)
- OSGEP (O-sialoglycoprotein endopeptidase)
- ARPIN-AP3S2 (ARPIN-AP3S2 readthrough)
- NR2F6 (nuclear receptor subfamily 2 group F member 6)
- ATP6V1H (ATPase H+ transporting V1 subunit H)
- TRMT2B (tRNA methyltransferase 2B)
- PALB2 (partner and localizer of BRCA2)
- RAB3B (RAB3B, member RAS oncogene family)
- HEATR1 (HEAT repeat containing 1)
- GMPPB (GDP-mannose pyrophosphorylase B)
- DVL2 (dishevelled segment polarity protein 2)
- XYLT1 (xylosyltransferase 1)
- ALCAM (activated leukocyte cell adhesion molecule)
- VPS35L (VPS35 endosomal protein sorting factor like)
- VRK1 (VRK serine/threonine kinase 1)
- CA14 (carbonic anhydrase 14)
- CARHSP1 (calcium regulated heat stable protein 1)
- BBOF1 (basal body orientation factor 1)
- BASP1 (brain abundant membrane attached signal protein 1)
- SMARCAL1 (SNF2 related chromatin remodeling annealing helicase 1)
- NUP107 (nucleoporin 107)
- HIRIP3 (HIRA interacting protein 3)
- ZNF91 (zinc finger protein 91)
- PRMT5 (protein arginine methyltransferase 5)
- COA7 (cytochrome c oxidase assembly factor 7)
- ALAS2 (5'-aminolevulinate synthase 2)
- TBCC (tubulin folding cofactor C)
- MAPKAPK3 (MAPK activated protein kinase 3)
- CERT1 (ceramide transporter 1)
- TSPAN3 (tetraspanin 3)
- MAP3K10 (mitogen-activated protein kinase kinase kinase 10)
- ZNF764 (zinc finger protein 764)
- TSG101 (tumor susceptibility 101)
- SIGLEC5 (sialic acid binding Ig like lectin 5)
- DCTN5 (dynactin subunit 5)
- CRY2 (cryptochrome circadian regulator 2)
- MTERF3 (mitochondrial transcription termination factor 3)
- EDA2R (ectodysplasin A2 receptor)
- CHPF (chondroitin polymerizing factor)
- RGS4 (regulator of G protein signaling 4)
- APEX1 (apurinic/apyrimidinic endodeoxyribonuclease 1)
- EFHD1 (EF-hand domain family member D1)
- TUSC3 (tumor suppressor candidate 3)
- DECR2 (2,4-dienoyl-CoA reductase 2)
- KAT8 (lysine acetyltransferase 8)
- CALY (calcyon neuron specific vesicular protein)
- CSDC2 (cold shock domain containing C2)
- MUC4 (mucin 4, cell surface associated)
- LOC128125814 (uncharacterized LOC128125814)
- CD81 (CD81 molecule)
- TPBG (trophoblast glycoprotein)
- GPHN (gephyrin)
- GRN (granulin precursor)
- BPIFA1 (BPI fold containing family A member 1)
- COQ6 (coenzyme Q6, monooxygenase)
- ALOX15B (arachidonate 15-lipoxygenase type B)
- ATP6V1E1 (ATPase H+ transporting V1 subunit E1)
- SPATA7 (spermatogenesis associated 7)
- CAND2 (cullin associated and neddylation dissociated 2 (putative))
- GATC (glutamyl-tRNA amidotransferase subunit C)
- NPFFR1 (neuropeptide FF receptor 1)
- TEP1 (telomerase associated protein 1)
- RMC1 (regulator of MON1-CCZ1)
- PPP1R1A (protein phosphatase 1 regulatory inhibitor subunit 1A)
- PCDHGA10 (protocadherin gamma subfamily A, 10)
- MT1E (metallothionein 1E)
- CCDC81 (coiled-coil domain containing 81)
- PMS2 (PMS1 homolog 2, mismatch repair system component)
- CCNB1IP1 (cyclin B1 interacting protein 1)
- SIRAL2 (SIR2 antiphage like 2)
- VPS35 (VPS35 retromer complex component)
- RIMBP2 (RIMS binding protein 2)
